Organism: Homo sapiens
Source: Enrichr library Gene Perturbations from GEO
Set type: genes differentially expressed after knockdown, knockout, mutation or overexpression of the named gene
Resource: http://www.ncbi.nlm.nih.gov/geo/

Up-regulated or higher (275):
ACTB, ACTG1, AHR, AIRE, AKR1B1, ANKRD44, ANXA1, ANXA2, APOBEC3A, ARSG, ARSK, ATG10, ATP5F1E, ATP5MF, ATP5PB, ATP6V1F, ATP6V1G1, ATPAF1, B2M, BEX3, BZW1, C1orf122, C1QBP, CALM2, CBX6,
CCND1, CDKN1C, CEBPD, CEP135, CFL1, CHMP5, CIAO2A, CITED4, CKS2, CMKLR2, COX5B, COX6A1, COX6C, COX7B, COX7C, COXFA4, CSNK2B, CTSA, CYBA, DDIT4, DDOST, DDT, DECR1, DEK, DGCR6L,
DKK1, DNAAF6, DPH7, DYNLRB1, EIF2S2, EIF3E, EIF3G, EIF4A1, EIF4G2, ELOB, EMC10, ENO1, ENY2, EPRS1, ERH, EXOSC2, FAU, FBXL22, FKBP3, FTH1, GABPB2, GMNN, GNE, GNG11, GNPNAT1,
GOLGA2, GRN, H1-10, H2AC12, H2AJ, H2AX, H2BC12, H3-3A, HIKESHI, HMGB2, HMGN1, HMGN2, HNRNPA3, HSBP1, HSP90AA1, HSP90B1, HSPA1A, HSPE1, HSPH1, ID3, IL1B, INIP, JPT1, KBTBD6, KHSRP,
KIFC3, KLHDC3, KRT81, LAMTOR5, LASP1, LDHB, LGALS1, LIMA1, LOXL2, LSM5, LTAP1, MCM3, MIDN, MMP1, MRPL33, MRPL51, MRPL53, MSRB3, MYH9, MYL12A, MYL12B, MYL6, NDUFA1, NDUFA11, NDUFA12,
NDUFA13, NDUFA2, NDUFB1, NDUFB8, NDUFS5, NEDD8, NELFE, NME2, NOSIP, NPIPA1, NPM1, NUTF2, NWD1, OVOL2, P4HB, PCOLCE, PDCD6, PHF23, PLOD1, POLR2K, POLR2L, PPDPF, PPP1R35, PRDX3, PRICKLE4,
PRNP, PSAP, PSMA2, PSMA6, RACK1, RANBP1, RBX1, RCAN1, RHOT2, RING1, ROMO1, RPL10A, RPL11, RPL18, RPL18A, RPL19, RPL21, RPL23, RPL23A, RPL26, RPL27A, RPL30, RPL31, RPL36A, RPL37,
RPL38, RPL39, RPL5, RPL6, RPL7, RPL8, RPLP0, RPLP1, RPLP2, RPN2, RPS13, RPS14, RPS15A, RPS16, RPS17, RPS18, RPS19, RPS20, RPS21, RPS23, RPS24, RPS25, RPS27, RPS27A, RPS27L,
RPS29, RPS4Y1, RPS5, RPS7, RPS8, RSL24D1, RSU1, S100A6, SAT1, SCIN, SEC11A, SEC61G, SELENOF, SELENOW, SEPTIN2, SERBP1, SET, SF3B6, SHCBP1, SLC26A2, SLC38A2, SLC7A11, SLFN13, SLIRP, SNRPE,
SNRPF, SNX3, SP100, SPARC, SRP9, SRSF1, SRSF2, SRSF5, SSR4, STMN3, SUV39H2, SYDE2, TAX1BP3, TCEA1, TFRC, THBS1, THBS2, TIMP1, TMEM158, TMEM230, TMEM256, TMEM59, TMSB4X, TOMM7, TPT1,
TRA2A, TRAM1, TSC22D4, TSLIG3B, TXN, TXNDC17, UBA52, UBB, UBC, UBL5, UQCR10, UQCRH, UQCRQ, UROD, UTS2, VCX, VCX2, XPNPEP3, YWHAB, ZFP36L1, ZNF33A, ZNF623, ZNF652, ZNF91, ZNHIT1

Down-regulated or lower (325):
PSMB7, TUBB3, BIRC5, S100A10, BAMBI, SDHA, RPL37A, MRPL12, TMEM258, TRAF7, EEF1D, SCRN2, LRRC59, PFKP, MAGED1, ARPC1B, PPP2R1A, ACADVL, WARS1, ACLY, MICA, OAZ1, QARS, TK1, TUBB4B,
SARS1, PARP1, TERF2IP, ADAMTS4, ACTG2, GLUL, RER1, DERA, MOCOS, SLC66A2, EIF1B, SNCA, MRPS18B, GALK1, KIF2C, COASY, HSPA8, RPS2, SAE1, CD63, AURKA, COTL1, ABCF1, UQCRC1, VDAC1,
ARHGDIB, PRR13, RPL35, TSPAN4, MTCH1, FLOT1, ARF1, RPL24, HINT1, ATP5MC3, MYDGF, TSG101, MGP, SCAMP3, NQO1, B3GNT1, CLIC1, GALNT2, CLUH, TRAPPC4, SERPINB6, DUSP23, AKR1A1, COX4I1, BZW2,
EIF3L, TALDO1, SPAG5, DYNC1H1, TMEM97, EZR, ATP5F1B, SLC25A5, CCNB1, NDUFS2, C6orf136, SSR2, PEA15, MRPL20, VDAC2, EEF1G, SPG21, GLRX5, GSPT1, TMED3, FABP7, POMGNT1, CLSTN1, COMMD7, SNRPA1,
HDLBP, SKIC2, RPSA, NDUFB7, TIMM22, MRPL17, PPM1G, UBE2S, HAX1, RPL4, RPL29, SUCLG1, DDX39A, NDUFS6, APEH, NFKB1, RPL3, PTTG1IP, HSPA9, SMS, GDF15, VAMP5, RAB5B, SDC1, LDLR,
PGM1, SCD, SH3BGRL3, PSMB6, MPV17, TPI1, EIF3F, FAH, GIPC1, FASN, NIPA2, HLA-DPB1, GRB2, CARHSP1, TKT, TRIM16, PSMB10, RPS4X, SOX10, SDC3, RPL35A, PEX5, VKORC1, PDIA6, PA2G4,
RPS3, WDR83OS, SRM, NOP53, BANF1, HARS1, MMP17, TMEM51, ATP5F1C, TMBIM6, MRPL37, MAP4K2, DYNC2I2, SLC25A6, MANF, TMEM9, PHF10, CSRP1, ACTN1, VIM, HLA-DPA1, C12orf57, TUBG1, ISG20, SLC33A2,
ATP6V0B, TCF25, EIF4EBP1, ATP1A1, ITPR3, SIRPA, IGFBP3, CAP1, LDHA, CSTB, PLSCR3, SHMT2, ETFB, TUBB2B, CORO1C, RBPMS2, RAB34, TBC1D16, ATP6V1B2, SLC39A3, CD9, MMS19, GPI, DHCR7, ADAM19,
POLA2, UQCRFS1, SND1, DAAM2, ALDH9A1, SNRPD2, SLC43A3, AURKB, WBP1, WBP11, CCT7, ADGRG1, HEY1, XRCC6, SLC25A13, MRPL15, YKT6, GARS1, MRPL22, ARL2, EXT1, SSU72, CXCL8, EVA1B, ACAT2,
RAB38, RPS10, TUBA1A, SHPK, BAIAP2L2, KCNN4, PSMD11, VOPP1, TRIB3, PTTG2, RHOA, IMPDH2, PIR, MRPL10, EMP3, TXN2, SERPINA3, CKS1B, FAHD2A, FAM174C, CHLSN, ANXA5, SURF4, CYC1, CDC20,
PPP1R11, BSCL2, RPS12, EBNA1BP2, SCARB1, GYG1, MT2A, RDH11, PAM16, SLC1A5, RAC1, SNRPB, DIPK1B, CAPN3, ANAPC5, CCDC167, ATP1B3, RHOC, RAMP1, PDHB, BRI3, LSM2, TUFM, MLEC, PMEL,
CARD19, FAM50A, TPM3, MCRS1, THEM6, AIF1L, ALDOC, CYP51A1, VASP, ATIC, NDUFS8, LMF2, TUBA1C, IFNGR2, PUF60, MTCH2, GOT1, NDUFV1, CHCHD2, GAPDH, PHGDH, PSMB4, F8A1, BTF3, EIF4E2,
DBNL, ATP5MC1, CUTA, DIMT1, RPL13A, APH1A, CLCN7, ETV5, GMDS, CD81, PFN1, GSTP1, PCBP1, FDFT1, AP2S1, COX5A, PIMREG, GOT2, AARS1, RPS6, EIF3D, ADIPOR1, FDPS, RABEPK, STK24

Gene set: PAGE5 KD human GSE31351 sample 2752
Study: GSE31351
